Gene set: CRCGN015_MCF10A.WT.HP_24H:M19
Species: Homo sapiens
Database: Harmonizome dataset Carcinogenome Chemical Perturbation Carcinogenicity Signatures
Description: mestranol 97.87 um perturbation at 24 h in MCF10A.WT.HP (Carcinogenome)
Set type: small molecule perturbation
Association: gene-small molecule perturbation associations by differential expression of gene following small molecule perturbation
Measurement: gene expression by L1000 assay

Increased expression (237):
FKBP14, METRN, BZW2, CXCR4, HBA1, GATA3, EMSY, GRB10, APBB2, AXIN1, SUV39H2, WIF1, CHAC1, TAF13, FZD7, TNFSF15, CDK14, GPRC5B, CACNA2D3, FAM204A, NDUFAF7, DHDDS, TNMD, CDH10, ATAD5,
CTAGE1, FGD6, DMTF1, PPEF2, PPP1R1A, CDC37L1, SCAI, PPP4R4, RFNG, SEMA3E, LCOR, CRISP1, VEZT, SYF2, ZNF460, LIN28A, TMOD2, KCNJ3, GJD3, ANKRD10, RSF1, LRRTM4, RAD54L, STON1-GTF2A1L, ERC1,
CNTN6, CLSTN2, ERBB4, EDDM3A, CD1D, KCNV2, CYP2R1, GP6, FAABTP, RASSF9, CEP152, THAP9, SNRPB2, PIWIL1, DGKE, ZNF329, MCF2L2, WDHD1, S1PR2, DIAPH3, HTR2A, ADAM7, CNKSR2, TAS2R8, NPY1R,
MCPH1, AOC2, PCDHGA8, SLC25A31, SIM1, LOC100996750, CATSPERG, CFAP43, NMBR, CDH20, CRYBA1, CCDC144A, PKD2L2, OMD, TRMT9B, LRP1B, FRS3, IFNA5, AUNIP, ZNF37A, SLCO5A1, ZNF391, KCND2, SCHIP1, JADE3,
SERPINB10, OLR1, LDHAL6B, DCC, NSUN7, SNRK, NPY5R, NOL4, CPA1, PURG, ADGB, EDDM3B, KIAA0319, KRT35, RASAL2, SPINT4, SLC35F5, IL4, SMG1, GLRA3, ARSJ, KMT2D, RAG1, SPATA31C1, SPATA6L,
ANKRD34C, CENPQ, ZNF780B, ZNF225, PRRG2, OR2J3, UTF1, ITGB6, LRRC1, ZNF749, ACOXL, HID1, ARHGDIB, INHBE, ZNF549, MBTD1, GRM5, CCDC30, SPO11, BTC, ATP1B4, CCDC82, HTN3, SCN11A, KIF24,
PARK7, PCDH11X, MTMR7, MMP25, RBMXL2, GTPBP10, IL37, GNRH1, ZNF814, KCNJ13, OPRPN, MAGEB4, RYR2, TEX12, NPHP1, BLTP3B, ZNF492, TSBP1, KERA, ELSPBP1, MMRN2, AGBL3, XPNPEP2, MTRF1L, EPPK1,
GRIN2B, LRAT, GNAT2, KIT, HTN1, MAGEL2, GCM2, CHRM2, PKN1, SLC5A4, TLR1, SCARF1, ZFP69B, LIAS, LGALS12, ZNF426, CCDC121, CRISP2, EGR4, PCDHGB5, ATP10D, QPCTL, SEPTIN10, OGFRL1, TLR6,
LGR4, UVRAG, KNL1, FAM135A, KLF8, PLCL1, SOX11, KLHL11, GPR85, SPOCK3, NDST3, CHRNB4, CBX2, KCNJ9, CFAP68, CEP97, DIXDC1, FAM13C, PDPN, SMPDL3B, CYLC2, GABRA4, NANOG, ELOA2, CDH8,
MTUS2, LOC100996709, DNAJC5, SMR3B, MKNK1, OR1D4, GAD2, ZNF81, SMR3A, HSD3B2, GSG1, GABRB1

Decreased expression (34):
- CCNB1 (cyclin B1)
- TARBP1 (tRNA guanosine 2 -O-methyltransferase TARBP1)
- CCDC86 (coiled-coil domain containing 86)
- BASP1 (brain abundant membrane attached signal protein 1)
- PPP2R5E (protein phosphatase 2 regulatory subunit B'epsilon)
- GDF15 (growth differentiation factor 15)
- LOC112694756 (uncharaterized LOC112694756)
- CD320 (CD320 molecule)
- PTCD1 (pentatricopeptide repeat domain 1)
- ALDOC (aldolase, fructose-bisphosphate C)
- PCCB (propionyl-CoA carboxylase subunit beta)
- CPSF4 (cleavage and polyadenylation specific factor 4)
- DROSHA (drosha ribonuclease III)
- CCL21 (C-C motif chemokine ligand 21)
- HTRA1 (HtrA serine peptidase 1)
- UBE2S (ubiquitin conjugating enzyme E2 S)
- RAB1B (RAB1B, member RAS oncogene family)
- KMT5B (lysine methyltransferase 5B)
- TMEM260 (transmembrane protein 260)
- FABP5 (fatty acid binding protein 5)
- HERC6 (HECT and RLD domain containing E3 ubiquitin protein ligase family member 6)
- IRF7 (interferon regulatory factor 7)
- EIF4EBP3 (eukaryotic translation initiation factor 4E binding protein 3)
- PTTG1 (PTTG1 regulator of sister chromatid separation, securin)
- RABGGTA (Rab geranylgeranyltransferase subunit alpha)
- DCPS (decapping enzyme, scavenger)
- TSPAN3 (tetraspanin 3)
- CREG1 (cellular repressor of E1A stimulated genes 1)
- PFN2 (profilin 2)
- TXNDC5 (thioredoxin domain containing 5)
- CASC3 (CASC3 exon junction complex subunit)
- MYLIP (myosin regulatory light chain interacting protein)
- SCYL3 (SCY1 like pseudokinase 3)
- CLTC (clathrin heavy chain)
